CPC006 AGS 6H-BRD-K56411643-10.0
Homo sapiens, Enrichr library LINCS L1000 Chem Pert

Set type: genes differentially expressed after treatment with a drug or compound
Resource: https://clue.io/

Up-regulated or higher (121):
DRAM1 CEND1 CYP51A1 JPT2 ISG20 ATP6V0A1 EN1 TCF20 HSPH1 ZNF821 CHD8 MAPKAP1 KIAA0894 HDC ABCC8 ZNF329 MEAK7 RTN3 CPD P2RY2 PLCE1 AKAP13 SULT1E1 PTK2B L1CAM
ZNHIT3 ACKR4 ARID4B SLC14A2 PKP3 IER3IP1 KCNMA1 H1-10 FBXO9 HUS1 DICER1 ICA1 ZNHIT6 ENSA HNRNPA3 POLD4 IFT122 APBA1 EAPP CLU XRCC4 ZNF629 PAX4 DECR2 IL13RA1
BCAR3 SEC23A EDA P2RY14 COQ8A DMWD RBCK1 MOG JUN KCNK5 ZNF586 HUNK GYG2 JMJD7 NABP1 APEH PPP2R5D MRM1 SLC25A4 CCR9 TBC1D31 PPIA EPOR APRT ABCC6
BMP10 EDEM3 LMX1B ADH5 LYRM1 ACAA2 ARHGAP33 C5 HTR5A MELK ARIH1 TBC1D1 ZNF787 ARHGAP35 PRDX3 MIA2 PHGDH WASHC3 PDE6G CEP76 MPP3 TCP10L3 PATJ HOMER2 NMT1
EPB41L1 UBR7 INF2 ERG NOTCH1 EXT1 INTS9 PAX8 EPS8L1 ATAD2 IDH3A LAP3 AFF1 STUM PPFIBP2 XPNPEP2 AASS NPM1 B9D2 CLEC4A UBQLN2

Down-regulated or lower (42):
ABHD2 ADM ARHGAP15 ASAP3 ASPH ASS1 BMP3 BRD4 BTC CADM4 CALR CALU CBFA2T2 CCL18 CCNB1 CHRNG CLINT1 CTNND1 CYLD DDX3Y DNPH1 DOCK9 ESS2 FAM120A FBLN2
FBP2 GGA1 GNA15 H2BC8 HBS1L HRH3 HSPA1A IQSEC3 ITGB3 JADE2 KNOP1 LINC00652 MTMR1 NALF2 NRF1 RAB11FIP2 TNFRSF4
